Gene set: GSE189356 3 V 6 DEXAMETHASONE MOUSE
Species: Mus musculus
Database: Enrichr library RummaGEO DrugPerturbations 2025
Study: GSE189356
Set type: genes differentially expressed after treatment with a drug or compound
Resource: https://rummageo.com/

Up-regulated or higher (33):
- Rnf24 (ring finger protein 24)
- Zfp142 (zinc finger protein 142)
- Pard3 (par-3 family cell polarity regulator)
- Ston1 (stonin 1)
- Tbc1d24 (TBC1 domain family, member 24)
- Prr33 (proline rich 33)
- Ptpn13 (protein tyrosine phosphatase, non-receptor type 13)
- Vwa3a (von Willebrand factor A domain containing 3A)
- Dstyk (dual serine/threonine and tyrosine protein kinase)
- Dgkk (diacylglycerol kinase kappa)
- Specc1l (sperm antigen with calponin homology and coiled-coil domains 1-like)
- Prdm2 (PR domain containing 2, with ZNF domain)
- Sntg1 (syntrophin, gamma 1)
- Tnrc6c (trinucleotide repeat containing 6c)
- Angptl8 (angiopoietin-like 8)
- Fat1 (FAT atypical cadherin 1)
- Bace1 (beta-site APP cleaving enzyme 1)
- Sik2 (salt inducible kinase 2)
- Ago2 (argonaute RISC catalytic subunit 2)
- Kif13a (kinesin family member 13A)
- Lgals4 (lectin, galactose binding, soluble 4)
- Gprasp2 (G protein-coupled receptor associated sorting protein 2)
- Nid1 (nidogen 1)
- Angptl4 (angiopoietin-like 4)
- Mast4 (microtubule associated serine/threonine kinase family member 4)
- Faxc (failed axon connections homolog)
- Oprd1 (opioid receptor, delta 1)
- Mia (MIA SH3 domain containing)
- Clec9a (C-type lectin domain family 9, member a)
- Mc3r (melanocortin 3 receptor)
- Zzef1 (zinc finger, ZZ-type with EF hand domain 1)
- Igfbp5 (insulin-like growth factor binding protein 5)
- Klf11 (Kruppel-like transcription factor 11)

Down-regulated or lower (86):
- Dbh (dopamine beta hydroxylase)
- Rgs19 (regulator of G-protein signaling 19)
- Gng5 (G protein subunit gamma 5)
- Eif4a1 (eukaryotic translation initiation factor 4A1)
- Pkm (pyruvate kinase, muscle)
- Arpc2 (actin related protein 2/3 complex, subunit 2)
- Srp9 (signal recognition particle 9)
- Gadd45g (growth arrest and DNA-damage-inducible 45 gamma)
- Tmem97 (transmembrane protein 97)
- Ormdl2 (ORM1-like 2 (S. cerevisiae))
- Fhl2 (four and a half LIM domains 2)
- Rbm3 (RNA binding motif (RNP1, RRM) protein 3)
- Psmd7 (proteasome (prosome, macropain) 26S subunit, non-ATPase, 7)
- Rtn3 (reticulon 3)
- Asns (asparagine synthetase)
- Adamts13 (ADAM metallopeptidase with thrombospondin type 1 motif 13)
- Gapdh (glyceraldehyde-3-phosphate dehydrogenase)
- Lsm1 (LSM1 homolog, mRNA degradation associated)
- Pgam1 (phosphoglycerate mutase 1)
- Arpc3 (actin related protein 2/3 complex, subunit 3)
- Nde1 (nudE neurodevelopment protein 1)
- Pgk1 (phosphoglycerate kinase 1)
- Tmed2 (transmembrane p24 trafficking protein 2)
- Tspan18 (tetraspanin 18)
- Psat1 (phosphoserine aminotransferase 1)
- Nmt1 (N-myristoyltransferase 1)
- Arhgdib (Rho, GDP dissociation inhibitor beta)
- Msrb1 (methionine sulfoxide reductase B1)
- Tmem9b (TMEM9 domain family, member B)
- Dazap2 (DAZ associated protein 2)
- Sec61g (SEC61 translocon subunit gamma)
- Tmem141 (transmembrane protein 141)
- Nfil3 (nuclear factor, interleukin 3, regulated)
- Aldh1b1 (aldehyde dehydrogenase 1 family, member B1)
- Slc13a5 (solute carrier family 13 (sodium-dependent citrate transporter), member 5)
- Mif (macrophage migration inhibitory factor (glycosylation-inhibiting factor))
- Slc2a6 (solute carrier family 2 (facilitated glucose transporter), member 6)
- Spcs2 (signal peptidase complex subunit 2 homolog (S. cerevisiae))
- Angptl3 (angiopoietin-like 3)
- Epop (elongin BC and polycomb repressive complex 2 associated protein)
- Gpr151 (G protein-coupled receptor 151)
- Adi1 (acireductone dioxygenase 1)
- Ldha (lactate dehydrogenase A)
- Mcub (mitochondrial calcium uniporter dominant negative beta subunit)
- Fam174c (family with sequence similarity 174, member C)
- Card19 (caspase recruitment domain family, member 19)
- Oat (ornithine aminotransferase)
- Aldoc (aldolase C, fructose-bisphosphate)
- Pcdhgc4 (protocadherin gamma subfamily C, 4)
- Max (Max protein)
- Snrpe (small nuclear ribonucleoprotein E)
- Ppa1 (pyrophosphatase (inorganic) 1)
- Tbccd1 (TBCC domain containing 1)
- Lrrc27 (leucine rich repeat containing 27)
- Mrps25 (mitochondrial ribosomal protein S25)
- Ddx39a (DEAD box helicase 39a)
- Podnl1 (podocan-like 1)
- Myo18b (myosin XVIIIb)
- Dmrtb1 (DMRT-like family B with proline-rich C-terminal, 1)
- Sdr42e1 (short chain dehydrogenase/reductase family 42E, member 1)
- Pgp (phosphoglycolate phosphatase)
- Dnph1 (2'-deoxynucleoside 5'-phosphate N-hydrolase 1)
- Cstb (cystatin B)
- Msn (moesin)
- Ostf1 (osteoclast stimulating factor 1)
- Med8 (mediator complex subunit 8)
- Cisd3 (CDGSH iron sulfur domain 3)
- Hacd1 (3-hydroxyacyl-CoA dehydratase 1)
- Erg28 (ergosterol biosynthesis 28)
- Hnrnpab (heterogeneous nuclear ribonucleoprotein A/B)
- Atp6v1g1 (ATPase, H+ transporting, lysosomal V1 subunit G1)
- Oser1 (oxidative stress responsive serine rich 1)
- Tusc1 (tumor suppressor candidate 1)
- Pitx2 (paired-like homeodomain transcription factor 2)
- Anapc15 (anaphase promoting complex C subunit 15)
- Ccdc32 (coiled-coil domain containing 32)
- Triap1 (TP53 regulated inhibitor of apoptosis 1)
- Tcf21 (transcription factor 21)
- Slc25a33 (solute carrier family 25, member 33)
- Tpi1 (triosephosphate isomerase 1)
- Ccn1 (cellular communication network factor 1)
- Aldoa (aldolase A, fructose-bisphosphate)
- Chac1 (ChaC, cation transport regulator 1)
- Mcfd2 (multiple coagulation factor deficiency 2)
- Brms1 (breast cancer metastasis-suppressor 1)
- Atf4 (activating transcription factor 4)
